Organism: Homo sapiens
Source: Harmonizome dataset LINCS L1000 CMAP Signatures of Differentially Expressed Genes for Small Molecules
Set type: small molecule perturbation
Association: gene-small molecule associations by differential expression of gene following small molecule perturbation
Measurement: gene expression by L1000 assay

Increased expression (39):
C7, CXCL2, DHCR24, SULT1C2, COL3A1, IGFBP2, TPM2, COL1A2, CP, GSTA1, MMP9, CSTA, AEBP1, SELENBP1, CLIC5, SCNN1A, EIF5A, ADA2, ORM1, GPX3, SCG2, TIMP3, RARRES2, IGFBP5, SDC2,
LTF, TNFSF10, 1060P11.3, OLFM4, CFB, CTTN, TUSC3, NTS, CHGB, POSTN, GSN, NUPR1, PLCL1, FGG

Decreased expression (64):
- ACBD3 (acyl-CoA binding domain containing 3)
- ADO (2-aminoethanethiol dioxygenase)
- ALKBH1 (alkB homolog 1, histone H2A dioxygenase)
- BAG3 (BAG cochaperone 3)
- CBR3 (carbonyl reductase 3)
- CCNA2 (cyclin A2)
- CDCA4 (cell division cycle associated 4)
- CHERP (calcium homeostasis endoplasmic reticulum protein)
- CHORDC1 (cysteine and histidine rich domain containing 1)
- CXCL1 (C-X-C motif chemokine ligand 1)
- DCLRE1C (DNA cross-link repair 1C)
- DHRS2 (dehydrogenase/reductase 2)
- DNAJB1 (DnaJ heat shock protein family (Hsp40) member B1)
- DUSP4 (dual specificity phosphatase 4)
- ENC1 (ectodermal-neural cortex 1)
- FABP7 (fatty acid binding protein 7)
- FASTKD5 (FASTK mitochondrial RNA regulator 5)
- FOSL1 (FOS like 1, AP-1 transcription factor subunit)
- FOXO3 (forkhead box O3)
- GAREM1 (GRB2 associated regulator of MAPK1 subtype 1)
- GOSR1 (golgi SNAP receptor complex member 1)
- H2AX (H2A.X variant histone)
- HNRNPH1 (heterogeneous nuclear ribonucleoprotein H1)
- HOXA1 (homeobox A1)
- HOXA5 (homeobox A5)
- HSPA6 (heat shock protein family A (Hsp70) member 6)
- HSPA8 (heat shock protein family A (Hsp70) member 8)
- HSPH1 (heat shock protein family H (Hsp110) member 1)
- ISG20L2 (interferon stimulated exonuclease gene 20 like 2)
- JMJD6 (jumonji domain containing 6, arginine demethylase and lysine hydroxylase)
- KAT6B (lysine acetyltransferase 6B)
- KEAP1 (kelch like ECH associated protein 1)
- MAFB (MAF bZIP transcription factor B)
- MAFF (MAF bZIP transcription factor F)
- MCL1 (MCL1 apoptosis regulator, BCL2 family member)
- MED17 (mediator complex subunit 17)
- MSANTD2 (Myb/SANT DNA binding domain containing 2)
- NET1 (neuroepithelial cell transforming 1)
- NIBAN1 (niban apoptosis regulator 1)
- NRIP1 (nuclear receptor interacting protein 1)
- NUP62 (nucleoporin 62)
- PDE4B (phosphodiesterase 4B)
- PDGFA (platelet derived growth factor subunit A)
- PLIN2 (perilipin 2)
- PLK1 (polo like kinase 1)
- RGS2 (regulator of G protein signaling 2)
- RLF (RLF zinc finger)
- RNMT (RNA guanine-7 methyltransferase)
- SASH1 (SAM and SH3 domain containing 1)
- SERTAD2 (SERTA domain containing 2)
- SETD5 (SET domain containing 5)
- SFRP1 (secreted frizzled related protein 1)
- SLC5A3 (solute carrier family 5 member 3)
- SMAD3 (SMAD family member 3)
- SMG8 (SMG8 nonsense mediated mRNA decay factor)
- SUV39H1 (SUV39H1 histone lysine methyltransferase)
- TBX3 (T-box transcription factor 3)
- TFAP2C (transcription factor AP-2 gamma)
- TICAM1 (TIR domain containing adaptor molecule 1)
- TLE1 (TLE family member 1, transcriptional corepressor)
- TNPO1 (transportin 1)
- TSC22D2 (TSC22 domain family member 2)
- WEE1 (WEE1 G2 checkpoint kinase)
- ZCCHC8 (zinc finger CCHC-type containing 8)

Set: BRD-K01896723_2-morpholino-N-((5-nitro-1H-benzo[d]imidazol-2-yl)methyl)-9-(thiophen-3-yl)-9H-purin-6-amine_PC3_6.0_h_10.0_um
